ZM-306416
Homo sapiens, Enrichr library LINCS L1000 Chem Pert Consensus Sigs

Set type: genes differentially expressed after treatment with a drug or compound
Resource: https://maayanlab.cloud/sigcom-lincs/#/Download

Up-regulated or higher (247):
IGLL1, CHST15, FOXJ3, GABBR1, CDKN1B, ZNF185, ELF3, PLSCR1, NCOA2, CP, ABCC4, IFITM2, CEACAM6, EHD3, STK38, SLC16A5, BCR, RBPMS, RHOBTB3, JCHAIN, PEG3, DAPK1, MAMLD1, PLK1, SLC17A3,
MYO5C, LCN2, CEACAM7, LGR4, RAB11A, IFIT1, ERBB2, SERPINB1, CYP4B1, LUM, INPP5A, CRP, CDC42EP3, CFB, EMP2, NKG7, UPK1A, FGFR3, BEX1, ALOX5, PPM1H, MZB1, CCDC198, SERPINB9, GSTA1,
JADE3, SPINK1, APBB2, RAB40B, FCN1, MCTP1, RASGRP1, ADD3, CHMP4A, ANP32E, PIN1, MEIS2, TNFAIP2, MYH10, IL7R, GUCY1A1, ALDH8A1, TBCD, WDTC1, COL1A2, NPY1R, ADGRL2, HOXA10, AUTS2, LY6E,
KCNJ16, PTP4A3, PELI1, BST2, STK26, CLIP2, RNF128, SLC3A1, BBOX1, PPP1R9A, CLDN10, TACSTD2, CEACAM8, MX1, CYCS, DTX4, ISG15, GMPR, PLAAT4, DKK1, KRAS, BEX3, OLFML3, MFAP2, MTF2,
MYB, B4GALT5, MUC1, NARF, MMP7, RASGRP2, PDZK1IP1, NDC80, CCNA1, MN1, FGG, PRKD1, PDZK1, CDH1, C2CD5, TMEM35A, ATP8B1, SPON1, PKP4, BICC1, DNTT, DCN, SERPINA6, KRT19, TNNT1,
PRKCB, LXN, AZGP1, SLC37A4, SULF1, NFE2, VPS41, CYFIP2, PBX3, DZIP1, KANK2, NME5, LEF1, APOH, TMEM47, AOC1, DHCR24, TNFSF10, AGT, OPTN, NYNRIN, CYP4F3, CIT, HEPH, CEBPD,
S100A8, UPB1, SORL1, NMRK1, NID2, ABCB1, GRN, IFI44L, SCD, IFITM1, ARPP21, PBLD, HMGN3, MGP, PPP1R3C, CRISP3, SLC67A1, VCL, CBX5, F2R, CDC45, CTDSPL, STN1, PTPRD, GCH1,
CDH11, CYP3A5, CCL4, ABAT, PLEKHA1, S100A9, TTC39A, INAVA, VNN1, QPRT, SERPINA1, USP18, ACSM3, SLPI, FGFR4, CEACAM5, LGALS3, NHERF1, ZMIZ1, AEBP1, ACAT2, FGA, NR2F2, PDGFRA, SARAF,
TRIP6, SLC16A4, SUSD4, DLK1, PXDN, SLC1A1, DHTKD1, ABCD3, VCAN, DDAH1, VCAM1, KAZN, S100A12, HES1, FOLR1, FXYD2, UQCRB, CETN2, CTBP2, ECM1, SLK, AKT3, ANKRD6, PROM1, CLDN3,
NT5C2, MGLL, TSPAN12, FBXO11, COL5A1, GLG1, HMGB3, CCNF, NID1, ECHDC2, YPEL5, BGN, CUEDC2, MMP11, FGB, MYOF, HIP1, CRYM, C7, RAP2A, VPREB1, PENK

Down-regulated or lower (248):
CHRNA9, KYNU, HHEX, GSTT1, CD36, PRPF4, NELL2, LIF, PRDX4, VOPP1, SI, PFN1, SEMA3C, PLAU, MSX1, MT1G, MCOLN1, STEAP3, KLHL21, CFD, F3, TMED3, HOXB6, TNC, CHRNA3,
SRPRB, GAP43, NMB, KRT6B, GPR37, INHBB, BTG3, MLLT11, SIDT1, PDE4D, IL6, SELENOP, MUC6, CCL18, CXADR, INSIG2, OSBPL3, AVPI1, CST3, MS4A1, ADIPOQ, COTL1, HPCAL1, TFRC, LRRN3,
EMP1, FOSL1, CHI3L1, RASGRP3, CLIC2, MT1X, SEMA3A, CXCR5, AIM2, NFIL3, MYO1B, HSPA8, CD209, CCDC86, CXCL14, ANGPTL4, KRT6A, FOXD1, CDKN1A, LIPG, UBE2E3, THBD, MCL1, ID1, EGLN3,
SLC35G2, MAGEA3, PPARD, CCL19, MAB21L1, EIF4EBP1, MAFB, SLC20A1, PMP22, PLEK2, PLCB3, BHLHE41, ID3, NVL, TPH1, CCL21, LRIF1, LPXN, CEBPB, FCER1A, CLEC3B, SNAI2, BMP2, CXCL9, ARNT2,
SELENOT, ANOS1, MAGEA6, STIP1, NTRK2, PLPPR4, DIPK1A, ADAM28, PLA2G4A, GPC4, GAL, HSPA5, ACTB, RIN2, COLGALT2, NMU, KLF4, JUN, DNAJA3, LIPF, RIOX2, SPRR1B, IL13RA2, POLE3, CTSC,
ACKR1, GADD45A, SLC7A11, PDE2A, MRPS16, CCL13, PTGS2, KRT81, MAF, CD320, SERPINB5, ZNF266, DCLK1, VEGFA, STX1A, PIR, PEA15, SFRP1, CADM1, PER2, PTN, COPS7A, CXCL13, CCNB1, ELK3,
FBXO28, PTP4A1, ZNF804A, TXNIP, RNASE1, RAD23B, FABP4, HSPE1, BAG2, TGFBI, FABP5, UAP1, GFPT2, CAV1, POPDC3, LAP3, CHI3L2, CLTC, SLAMF8, HBEGF, IGF1, PARP2, ALDOA, TBX3, SERPINB3,
GOLT1B, LPAR1, SRPX, DSG3, CTNNA2, ODC1, DUSP6, ADAMDEC1, SMOX, SSR3, FASTKD5, ANXA5, P2RY14, PI3, MT1M, COL15A1, RELB, GABPB1, ZNF557, TWIST1, GEM, HEY1, SLC16A1, NRN1, EREG,
MAOA, CLU, PRNP, TXN, A2M, SOCS6, DENND1B, CCN3, SDC2, STC1, PKP1, VPS72, HSD11B1, MRPL9, CTSH, DEGS1, PGC, SPARCL1, ADAMTS5, S100A2, BCAR3, TSPAN4, PLTP, TUBB2A, SERPINB4,
NME1, TENT5A, RGS13, HERPUD1, CALML5, P2RX5, FUCA1, ENPP2, CHGB, CNIH3, SLC39A14, CDCP1, TRIM36, LAMB3, HMGA1, TGFA, ITGB1BP1, SLC39A8, LMO3, METTL18, AP1S2, PFDN2, NETO2
